# PRKDC knockdown 96h A549

Organism: Homo sapiens
Source: Enrichr library L1000 Kinase and GPCR Perturbations
Set type: genes differentially expressed after knockdown, knockout, mutation or overexpression of the named gene
Resource: https://clue.io/

Up-regulated or higher (300):
AAK1, ACR, ADAM3A, ADAMTS7, AFF2, AFF3, AGAP2, AKAP4, ALDH1L1, AMBRA1, ANKRD34C, AP5Z1, ARHGAP1, ARHGAP33, ARL4D, ARPIN, ARSB, ATF7IP2, ATP2B3, ATXN2, BACH1, BPY2, BTN1A1, BTNL3, C2CD2L,
C6orf47, CACNA1B, CACNA1G, CACNG3, CALY, CAMKV, CAPN10, CCDC82, CCDC85B, CCDC9, CCPG1, CCT8L2, CD68, CDHR5, CFAP410, CFAP74, CHRM5, CHRNB4, CIITA, CIZ1, CLTC, CLTCL1, CNOT4, CPLANE2, CPSF1,
CPSF4, CRTC1, CRYBA1, CRYBA4, CSNK1E, CSNK1G1, CSPP1, CT62, CTAGE11P, CYLC1, DDX42, DGCR2, DGKA, DHX16, DHX34, DLX4, DMRT1, DOP1A, DPY19L1P1, DRC11, DRD2, DSTYK, DTX3, DUSP21, DVL3,
EDA, EGF, ELL, EMX1, EOGT, EPM2A, ERC1, ESS2, FAM149B1, FBXO22, FLJ13224, FLJ42627, FN3K, FOXC2, FOXH1, FRMD4B, GABRG3, GDAP2, GIGYF2, GOLGA6A, GOSR2, GPR25, GPR63, GPR75, GRIN1,
GRIP1, GYPE, H4C2, HES2, HNF4G, HPS1, HTR1E, HTR4, HTR7P1, HYDIN, IDUA, IFT54, IKZF1, IL17A, IL1A, IL23A, IMPG2, INPP5D, INTS1, JPH2, KANSL1L, KCNA10, KCNH4, KCNIP2, KCNQ3,
KCNV2, KDM4A, KIAA0087, KIAA1654, KLF17P1, KRTAP4-7, LIMK2, LOC100130331, LOC339290, LOC646934, LOC79015, LPCAT4, LZTS1, MAGEB1, MAGEC3, MAML3, MAP3K7, MAPK4, MARK2, MATN4, MELTF, MGAT3, MMP26, MORC1, MPIG6B,
MS4A2, MTMR10, MYB, MYL10, MYO9B, N4BP2L1, NAT8B, NCR2, NECTIN1, NEUROG3, NF2, NOL10, NPR2, NPVF, NPY2R, NPY4R, NR1H2, NR6A1, NUDT7, NYX, OCLM, OTUB1, PAX7, PCDH11Y, PCDHGA1,
PCDHGA11, PDE1B, PDPR, PDX1, PDZD7, PFKL, PHAF1, PHKA2, PHLDB1, PIWIL1, PKDREJ, PKLR, PKNOX1, PLCH2, PLSCR2, PMFBP1, PML, PMS2P4, POLR2A, POU6F1, PPARD, PPP2CB, PPP4R4, PPP6R2, PRDM9,
PRKAR1B, PTK2B, PTPN21, R3HCC1L, RAC2, RAI1, RASAL2, RENBP, RFPL1S, RFX1, RFXAP, RNF25, RNFT1, RPL23AP53, S1PR2, SBF1, SCAND2P, SCIN, SEMA7A, SERPINB10, SHH, SIGLEC8, SIK2, SLC13A1, SLC22A6,
SLC34A1, SLC66A3, SLC6A13, SLC9A3, SMARCA4, SNTG2, SOCS7, SPATA2, SPIN2A, SSX3, SSX7, ST8SIA3, SUGP1, SUPT7L, TAF1C, TAF6L, TAF7L, TAOK2, TAS2R14, TAX1BP1, TBX4, TDRKH, TLN2, TNFRSF13B, TNP2,
TNPO2, TOP3B, TRAPPC14, TRHR, TRPC7, TRPV6, TSKS, TTLL3, UBC, USP20, VCX2, VPS11, VWA7, WNT2B, WRNIP1, ZER1, ZFHX3, ZFP36, ZFR2, ZFTRAF1, ZNF10, ZNF132, ZNF142, ZNF154, ZNF155,
ZNF180, ZNF221, ZNF222, ZNF223, ZNF224, ZNF225, ZNF227, ZNF235, ZNF280A, ZNF3, ZNF304, ZNF324, ZNF391, ZNF419, ZNF484, ZNF518A, ZNF549, ZNF550, ZNF556, ZNF613, ZNF614, ZNF696, ZNF79, ZNF84, ZSWIM8

Down-regulated or lower (300):
AAR2, AATF, ABCC8, ABCF2, ABCF3, ACACA, ACKR5, ACOT9, ADAMTS13, ADCK2, ADGRL1, AKIP1, AMELY, ANGPT4, APEH, APOO, ART1, ATP5F1C, AURKB, BAIAP3, BBIP1, BIRC5, BLMH, BNIP1, BTRC,
BUD31, C10orf95, C19orf73, CACNA1E, CACNA2D1, CAST, CATSPERB, CDC14A, CDC23, CDKL5, CEBPB, CEP43, CFL1, CHAF1A, CHMP4A, CHTOP, CINP, CLPP, COIL, COL4A3, COPZ1, COQ7, COX10, COX4I1, COX6C,
CPNE3, CREB3, CSNK1A1, CSNK1G3, CSRP1, CUL2, DARS2, DAZAP1, DCTD, DCTN3, DCTN6, DHODH, DHX15, DLD, DNAJA3, DOCK9, DRICH1, DTX2P1-UPK3BP1-PMS2P11, DUS2, E2F1, EEF1A1, EMC3, EPRS1, ERGIC3, ETF1,
EXOSC7, F2RL3, FAM120C, FAM174C, FBXO21, FCGR1A, FCHO1, FCN2, FER1L4, FGF23, FH, FOXN2, FRMPD1, G6PC2, G6PD, GABRR2, GEMIN4, GEMIN7, GFOD2, GIPR, GJA8, GLYR1, GPR32, GRPEL1, GSPT1,
HAUS7, HDAC3, HEMK1, HIRIP3, HNRNPD, HNRNPDL, HNRNPM, HSD17B10, IARS2, ICE2, IDH3B, IFNAR2, IFT140, IL12RB1, ITPA, JPT2, JTB, KARS1, KAT8, KCNA4, KCNB2, KCNC3, KIF16B, KIR3DX1, KLHL36,
LARP4B, LARS2, LENEP, LETM1, LILRA5, LOC100129250, LOC100272228, LOC100287483, LOC440434, LOC79999, LPAL2, LPGAT1, LRRC20, LUC7L2, MAP3K14, MAP7D3, MASP1, MED27, MIF, MMACHC, MOSPD3, MRM1, MRPL19, MRPS12, MRPS2,
MTHFD1, MTMR8, MXD3, MYC, MYCNOS, MYH15, MYO15A, N4BP2L2-IT2, NIPSNAP1, NKX6-1, NME1, NOCT, NOL12, NOLC1, NOP14, NOP14-AS1, NUDC, NUDT13, NUP85, NUP88, NUP93, NXT1, OPRD1, OPRM1, OR10C1,
PACC1, PAEP, PAFAH1B3, PAICS, PANK3, PARN, PARP1, PCBD1, PCID2, PCIF1, PCNA, PCSK6, PDHB, PDS5A, PEF1, PEMT, PGM1, PGP, PHGDH, PIGO, PKMYT1, PMF1, PMS2P1, PMS2P3, PMVK,
POLR2L, POLR3G, PPIA, PPIAL4A, PRDM11, PRELID3A, PRKAG2, PRR34, PRSS1, PRX, PSMA7, PSME2, PSME3IP1, PUF60, PYCR1, PYGO1, RAB27B, RABGGTA, RABL6, RAD51, RAD54L, RBFA, RBM22, RFC1, RGR,
ROS1, RPL10, RPL12, RPL14, RPL17, RPL21, RPL27, RPL27A, RPL32, RPL41, RPL7A, RPL9, RPLP0, RPLP2, RPN1, RPS10, RPS14, RPS15A, RPS18, RPS19, RPS2, RPS23, RPS27, RPS28, RPS3A,
RPSA, RUVBL1, S100A5, SCAND1, SCN7A, SDHB, SEC23B, SFXN1, SHPK, SIRT5, SLC7A5, SLITRK3, SNX29P2, SOX1, SPPL2B, ST7L, STX2, SYNCRIP, SYNGR1, TAAR3P, TAFAZZIN, TBL1Y, TEDC2, TIMM17A, TK1,
TMCO1, TMEM208, TMEM97, TP53BP1, TRAIP, TRAP1, TREX2, TRMO, TXNRD1, TXNRD3, UBAP1, UBE2C, UBE2K, UGDH, UQCC1, URB2, USP22, USP46, WDR55, WRAP53, YIPF6, YJU2, ZC2HC1C, ZCCHC4, ZFP64
